Gene set: CP-645525-01-7522
Species: Homo sapiens
Database: Harmonizome dataset CMAP Signatures of Differentially Expressed Genes for Small Molecules
Set type: small molecule perturbation
Association: gene-small molecule associations by differential expression of gene following small molecule perturbation
Measurement: gene expression by microarray

Increased expression (98):
- R3HCC1L (R3H domain and coiled-coil containing 1 like)
- SOX15 (SRY-box transcription factor 15)
- HMGCS1 (3-hydroxy-3-methylglutaryl-CoA synthase 1)
- PRKCE (protein kinase C epsilon)
- ITGB4 (integrin subunit beta 4)
- ZFP36L2 (ZFP36 like 2 zinc finger CCCH-type)
- ATP6V1C1 (ATPase H+ transporting V1 subunit C1)
- SLC25A21 (solute carrier family 25 member 21)
- DVL2 (dishevelled segment polarity protein 2)
- AMFR (autocrine motility factor receptor)
- SCARB2 (scavenger receptor class B member 2)
- MVP (major vault protein)
- APOLD1 (apolipoprotein L domain containing 1)
- CDH18 (cadherin 18)
- RNASEH2B (ribonuclease H2 subunit B)
- FOSL2 (FOS like 2, AP-1 transcription factor subunit)
- LSS (lanosterol synthase)
- FCAR (Fc alpha receptor)
- SERPINA7 (serpin family A member 7)
- FAS (Fas cell surface death receptor)
- CDV3 (CDV3 homolog)
- TAF1C (TATA-box binding protein associated factor, RNA polymerase I subunit C)
- TOX4 (TOX high mobility group box family member 4)
- LSM14B (LSM family member 14B)
- SQLE (squalene epoxidase)
- RCAN1 (regulator of calcineurin 1)
- RNF19B (ring finger protein 19B)
- GRK2 (G protein-coupled receptor kinase 2)
- DAPK3 (death associated protein kinase 3)
- FNDC3A (fibronectin type III domain containing 3A)
- C14orf93 (chromosome 14 open reading frame 93)
- AQP3 (aquaporin 3 (Gill blood group))
- RNF43 (ring finger protein 43)
- KIAA0586 (KIAA0586)
- MAFB (MAF bZIP transcription factor B)
- HNRNPUL2 (heterogeneous nuclear ribonucleoprotein U like 2)
- APC (APC regulator of Wnt signaling pathway)
- NXT2 (nuclear transport factor 2 like export factor 2)
- TMEM259 (transmembrane protein 259)
- GNA13 (G protein subunit alpha 13)
- PDLIM4 (PDZ and LIM domain 4)
- DDR1-DT (DDR1 divergent transcript)
- FH (fumarate hydratase)
- ATP9A (ATPase phospholipid transporting 9A)
- PDK2 (pyruvate dehydrogenase kinase 2)
- RRN3P1 (RRN3 pseudogene 1)
- IFT27 (intraflagellar transport 27)
- ARHGAP45 (Rho GTPase activating protein 45)
- TAF6L (TATA-box binding protein associated factor 6 like)
- PAWR (pro-apoptotic WT1 regulator)
- IDS (iduronate 2-sulfatase)
- H4C4 (H4 clustered histone 4)
- LPIN1 (lipin 1)
- TAF9B (TATA-box binding protein associated factor 9b)
- ZNF665 (zinc finger protein 665)
- ARHGAP1 (Rho GTPase activating protein 1)
- SOX9 (SRY-box transcription factor 9)
- RAB35 (RAB35, member RAS oncogene family)
- CYP20A1 (cytochrome P450 family 20 subfamily A member 1)
- KLHL24 (kelch like family member 24)
- GOLGA8A (golgin A8 family member A)
- TSPAN1 (tetraspanin 1)
- CYP26A1 (cytochrome P450 family 26 subfamily A member 1)
- NR2C1 (nuclear receptor subfamily 2 group C member 1)
- ZNF227 (zinc finger protein 227)
- PIGL (phosphatidylinositol glycan anchor biosynthesis class L)
- HFE (homeostatic iron regulator)
- ZDHHC11 (zDHHC palmitoyltransferase 11)
- LDLR (low density lipoprotein receptor)
- CTAGE9 (CTAGE family member 9)
- RARG (retinoic acid receptor gamma)
- MON2 (MON2 regulator of endosome-to-Golgi trafficking)
- SLC6A6 (solute carrier family 6 member 6)
- ING4 (inhibitor of growth family member 4)
- PICALM (phosphatidylinositol binding clathrin assembly protein)
- SPTLC1 (serine palmitoyltransferase long chain base subunit 1)
- PAFAH2 (platelet activating factor acetylhydrolase 2)
- NBR1 (NBR1 autophagy cargo receptor)
- INSIG1 (insulin induced gene 1)
- CD46 (CD46 molecule)
- RAB6A (RAB6A, member RAS oncogene family)
- PHTF2 (putative homeodomain transcription factor 2)
- STON1 (stonin 1)
- SIX1 (SIX homeobox 1)
- GNL3LP1 (G protein nucleolar 3 like pseudogene 1)
- HERC4 (HECT and RLD domain containing E3 ubiquitin protein ligase 4)
- KCNJ3 (potassium inwardly rectifying channel subfamily J member 3)
- FER (FER tyrosine kinase)
- COX11 (cytochrome c oxidase copper chaperone COX11)
- CCDC93 (CCC complex scaffolding subunit CCDC93)
- TICAM1 (TIR domain containing adaptor molecule 1)
- NUS1P3 (NUS1 pseudogene 3)
- ST20 (suppressor of tumorigenicity 20)
- TNFRSF10B (TNF receptor superfamily member 10b)
- GDAP1 (ganglioside induced differentiation associated protein 1)
- NR3C1 (nuclear receptor subfamily 3 group C member 1)
- CLCN2 (chloride voltage-gated channel 2)
- SLC24A1 (solute carrier family 24 member 1)

Decreased expression (98):
MACF1 MRPL44 PITX2 DUSP26 FAM110B SFTPD SLC16A6 BGLAP RPL13P5 BTNL3 ACTR3B FBXO22 EMID1 OPA3 ABL2 PCDHB13 TNFSF9 ANXA2P3 FPGS ONECUT2 PLTP NEK11 AMPD1 GADD45G POLL
SCN1B ACTL8 ITGA8 MXD3 KIAA0319L TCP10L ARMC6 DYSF INPPL1 GLCE EXD3 DGAT1 C1QB SIRT6 BBS7 H2BC14 EMSY EIF5A2 LOC100131510 LAIR2 CENPO SOBP NOS1AP CAMK1 GNG4
TFAP4 PALM NNAT TRAIP SLC35C1 B3GNT3 CCDC71 STAG3 SLPI C9 TMC5 LRP3 HDAC11 THNSL1 PARP12 SLC67A1-AS FOXF2 MMRN2 TTBK2 AHNAK2 UCN B3GALT4 ZNF286A ITM2C STAB2
KCNK12 IL15RA TXLNG CCL17 KATNBL1 CYP1A1 MRPL52 ARHGEF17 SPTBN2 OR2H1 DFFB PTGER2 VASH1 NAV2 TMSB15A MCOLN3 CRYL1 SYNDIG1 NOCT SLC10A1 MTERF4 ZNF324 SOX12
